# NR2F2 KO MOUSE GSE46496 CREEDSID GENE 2412

Organism: Mus musculus
Source: Enrichr library TF Perturbations Followed by Expression
Set type: genes differentially expressed after knockdown, knockout, mutation or overexpression of the named gene
Resource: http://www.ncbi.nlm.nih.gov/geo/

Up-regulated or higher (274):
Abcc9 Acadl Acadm Acadvl Aco2 Acot13 Acta2 Actc1 Adss1 Ank1 Ankrd1 Apobec2 Apoo Art3 Asb11 Asb15 Asb2 Atp5f1d Atp5if1 Atp5mc1 Atp5mf Atp5pb Atp5pd Atp5po B2m
Bcap29 Bhlhb9 Bsg C1qa C1qb C1qbp C4b Cat Ccn2 Ccnd2 Cd81 Cdh2 Cebpb Cenpf Chchd2 Cisd1 Ckmt2 Coq8a Cox14 Cox4i1 Cox6b1 Cox6c Cox7a1 COX8BP Cp
Cs Csf1r Cst3 Ctss Cxcl13 Cyc1 Cyp4b1 Dcn Ddit4 Decr1 Dpep1 Dpt Drd2 Dsp Dstn Dusp1 Ech1 Echs1 Eci1 Eef1a2 Ehd4 Emc2 Eno3 Ephx2 Etfa
Etfb Etfdh Fabp3 Fabp4 Fam162a Fblim1 Fbn2 Fgf1 Fgf13 Fgl2 Fhl2 Fhod3 Fkbp3 Flnb Fsd2 Fth1 Gapdh Gask1b Gdpd3 Ghr Cycs Got1 Got2 Gpihbp1 Gpr22
Gpx4 Gsto1 Guk1 H1f2 H2bc13 H2bc4 Hadh Hadha Hadhb Hcfc1r1 Hfe Hk1 Hopx Hrc Hsdl2 Hspb6 Idh2 Idh3g Igfbp3 Igfbp7 Il15 Inmt Irx3 Irx5 Itgb1bp2
Itgb5 Ivns1abp Jam2 Kcne5 Klhdc1 Lclat1 Ldha Ldhb Lgals1 Lgals3 Lhfpl6 Limch1 Lmo2 Lmod2 Lmod3 Lrrc2 Lsm3 Lum Ly86 Macrod1 Mb Mdh2 Mettl9 Mgp Micos10
Mid1ip1 Mov10l1 Mpc1 Mpped2 Mrps34 Msrb1 Mtfp1 Mybpc3 Myh7 Myl2 Myl3 Mylk3 Myom2 Myoz2 Myzap Naca Nap1l5 Ndnf Ndrg4 Ndufa10 Ndufa11 Ndufa13 Ndufa3 Ndufa5 Ndufa6
Ndufa8 Ndufa9 Ndufab1 Ndufb10 Ndufb5 Ndufb6 Ndufb7 Ndufb8 Ndufb9 Ndufs2 Ndufs3 Ndufs5 Ndufs6 Ndufv1 Neat1 Nebl Nme2 Nppb Nr4a1 Nrp1 Nrtn Ntn1 Ogn Oxct1 Pabir2
Palld Parm1 Pfkm Pfn1 Phlda1 Pkig Pkm Plin5 Pln Polr1e Rbp7 Popdc2 Ppip5k2 Ppp1r14c Prdx3 Prdx5 Prkaca Prkar1a Prpf19 Psca Rabgap1l Rbp1 Rgs2 Rgs5 Rhob
Rps2 S100a1 Saraf Cd36 Sdc4 Sdhb Sdhd Selenop Selenow Septin7 Sfrp2 Sgk1 Slc16a1 Slc16a12 Slc25a11 Slc25a13 Slc6a6 Slit2 Smdt1 Smyd2 Sod2 Sparcl1 Spryd7 Srgn Sult1a1
Tcap Tcp11l2 Tecr Tecrl Tent5a Tesc Thbs4 Timm10 Timm17a Timm23 Tmx1 Tnnt1 Tnnt2 Tpi1 Tpm1 Tuba4a Tuba8 Uqcr11 Uqcrb Uqcrc1 Uqcrc2 Uqcrfs1 Vsig4 Yae1d1

Down-regulated or lower (257):
Atp6v0c, Sec23a, Uso1, C3, Rpl13, Krt7, Upk3b, Tmem176b, Sln, Sertad4, Dsg2, Rdx, Synpo2l, Morf4l2, Hamp, Tnnc1, Rasl11b, Pam, Rarres2, Cd9, Rpl3, Alpk2, Rab2a, Rps25, Rps14,
Pkp4, Calm2, Eif1, Aldh1b1, Pcp4l1, Maged1, Chordc1, Id3, Peg3, Csrp2, Lrrn4, Pgrmc1, Rhobtb1, Appl2, Cavin2, Nudt8, Tjp1, Ero1a, H19, Igfbp6, Oat, Srl, Actg1, Hspa5, Kcnj5,
Pttg1ip, Cmya5, Tmem86a, Pttg1, Crip1, Mybphl, Slc47a1, Trim63, Uap1, Nckap1, Rplp2, Hspa1b, Antxr2, Dbi, Rps3, Hspa8, Hsp90ab1, Unc45b, Myl9, Tek, Cnn1, Rpl17, Ryr2, Ntsr2, Rhoq,
S100a10, Myl4, Tma7, Id1, Alb, Fhl1, Dnajb9, Pbxip1, Immp1l, Pxdc1, Ypel2, Nptn, Tceal8, Amfr, Entpd4, Rbp4, Slc39a8, Apoc1, Ramp2, Rcan2, Fau, Myl6, Rps8, Slc7a7, Rpl37a,
Rpl7, Golm1, Olfm1, Fxyd3, Abhd4, Tppp3, Sytl2, Itm2a, Sds, Oaz1, Rps23, Aqp1, Rps19, Tmem163, Inppl1, Ndel1, Adm, Lad1, Tgm2, Cct7, Jtb, Armcx3, Selenbp1, Snx3, Gdi2,
Rps10, Tpm2, Smpx, Pnpla8, Cct5, Lmntd1, S100a6, Ttr, Cdv3, Homer1, Igf2, Cryab, Postn, Mlana, Gpc1, Pdk4, Pgam2, Itm2b, Rbm20, Smarcd3, Mlf1, Rpl27a, Gas1, Gsn, Rpl14,
Psenen, Rpl35a, Csrp3, Psd3, Il5, Rpl9, Hspb1, Kdelr2, Cpne5, Arl5a, Pla2g7, Rpl26, Pdlim4, Rbbp7, Nos3, Tmod1, Vim, Rps21, Emcn, Tceal9, Eif5, Mtus2, Selenok, Gpx3, Rps5,
Cst9, Igfbp5, Rpl4, Serpinh1, Tbc1d4, Atp2a2, Dnaja1, Epas1, Golga4, Epha4, Vldlr, Elovl5, Tuba1b, Ppm1k, Myl1, Rnase4, Nppa, Mrps6, Cav1, Sox18, Ywhah, Irs1, Rpl23, Lyve1, Rps28,
Laptm4b, Plagl1, Fndc5, Clu, Rpl8, Rpl34, Rrad, Selenos, Rpl10, Tmtc1, Tmem98, Stard10, Fgf12, Dkk3, Mylip, Hsp90aa1, Rp9, Ackr3, Gltp, Eif1b, Dmkn, Rpl18a, Tmx4, Hint1, Hsp90b1,
Dek, Map1lc3a, Nudt4, Gucy1a1, F2r, Tbx5, Rps17, Gpm6a, Ehbp1, Irag1, Rpn1, Myl7, Ppia, Rpl38, Mgst1, P4hb, Rps27a, Ptges3, Prnp, Herpud1, Cyp2e1, Lpin1, Cntf, Eef1a1, Fndc3b,
Cobll1, Rpl7a, Efemp1, Zfp36l1, Serpine2, Xbp1, Fkbp9

Study: GSE46496
